# ASPH

Organism: Homo sapiens
Source: Harmonizome dataset LINCS L1000 CMAP CRISPR Knockout Consensus Signatures
Set type: gene perturbation
Association: gene-gene associations by differential expression of gene A following perturbation of gene B
Measurement: gene expression by L1000 assay

aspartate beta-hydroxylase. This gene is thought to play an important role in calcium homeostasis. The gene is expressed from two promoters and undergoes extensive alternative splicing. The encoded set of proteins share varying amounts of overlap near their N-termini but have substantial variations in their C-terminal domains resulting in distinct functional properties. The longest isoforms (a and f) include a C-terminal Aspartyl/Asparaginyl beta-hydroxylase domain that hydroxylates aspartic acid or asparagine residues in the epidermal growth factor (EGF)-like domains of some proteins, including protein C, coagulation factors VII, IX, and X, and the complement factors C1R and C1S. Other isoforms differ primarily in the C-terminal sequence and lack the hydroxylase domain, and some have been localized to the endoplasmic and sarcoplasmic reticulum. Some of these isoforms are found in complexes with calsequestrin, triadin, and the ryanodine receptor, and have been shown to regulate calcium release from the sarcoplasmic reticulum. Some isoforms have been implicated in metastasis. [provided by RefSeq, Sep 2009] (NCBI Entrez Gene Database, 444)

Increased expression (250):
PALLD GNAS TFPI NKX3-1 EXT1 NUSAP1 HSPA1A HNMT MAF FABP4 FOXF1 CXADR GALNT12 SPR IFI16 PAPSS2 SERINC5 CTSZ NELL1 KCTD12 TSPAN8 CDC42 CD40 GULP1 LIMCH1
CMTM6 PDGFC ARMCX2 SLC7A11 OLFM1 DPYSL3 GALNT3 EFNB2 HTRA1 NEAT1 CRYBG1 ERAP2 CD52 SNAI2 DHRS2 CASP2 SH3BGRL S100A10 TMEM100 GOLM1 LYPD1 PID1 MECOM XIC ARL6IP5
ATP6V1G1 TGFBI STK39 THBD FUCA1 DENND1B SRPX MEST AXL AGR2 HS3ST1 MBOAT7 TNNT1 GREB1 CPE SHTN1 MAOA PRSS8 ADAM19 CEP57 TM9SF3 SPARCL1 PLA2G7 MATN2 CDK14
ANOS1 MS4A1 JAG1 PTGER4 TENT5A PPP3CA F2RL1 IL18 SULT1C2 TGM2 FHL1 SERPINE2 ALCAM SLC25A46 HLA-DQA1 RRM2 NUAK1 TRPM4 LPXN SOBP PLPP1 DEGS1 FN1 AMIGO2 DAAM1
TSPAN1 ARNT2 ACBD3 RGS5 CTSC FEZ2 RGS13 MLPH TBC1D9 TMEM243 MAP4K4 LOXL2 ACTR2 LIPG RASGRP3 PLN MAP7 KYNU ZFC3H1 PMEPA1 KIF14 PTPRK RIN2 SCGB2A1 TOR1B
HK2 S100A2 DMAC2L GATA6 RC3H2 TIAM1 COL4A6 C7 DDX42 GALNT7 GOLGA8A GPRC5A NRCAM PAX5 KLK3 AMDHD2 GARRE1 CD36 PIKFYVE ZBED2 ORC1 ARMCX6 GPNMB L1CAM RASSF2
PLEK2 GLIPR1 SSX1 TACSTD2 GNG10 KRT15 PHLDA1 ZNF83 SGCE ASAP1 GPR107 PLAT SWAP70 THBS4 TCTA ORMDL2 TNS3 MSMO1 CHKB KRT19 ADO FBXW2 CA2 HHEX ANKMY2
LAMA3 COX7B COL7A1 PDIA3 DMTF1 CD99 GATM CILP SPARC PPP3R1 CXCR5 IL1RAP MET SET SEMA3A SOX4 CSRP1 ADAM28 ARL6IP1 MITF LIMS1 CAMK2N1 BDNF CCL19 SC5D
ASPM HSPA5 EGLN3 HMGCS1 IRS1 YPEL5 VAMP7 PHLDA2 ACSL3 CCNG2 ZBTB16 GPC3 KLK2 CAVIN1 UBE2E1 GM2A SORD LCP1 IFT25 ASTN2 EMP1 LPP LAMB1 BANK1 SURF1
RFTN1 SCGB1D2 SNAP23 SOWAHC GPR137B SNX7 PCTP ITGAV KHDRBS3 PDIA4 RAMP1 BCAS1 ATOX1 SSH1 TPRKB RARRES2 ANTXR1 ATP10D ITGA2 IL6 CLINT1 BMERB1 DOCK4 TMEM255A TRAPPC2

Decreased expression (250):
S100A9, CHP1, HOXB2, TLK2, LAPTM4B, PUF60, S100P, S100A8, GPX2, PROM1, RPS4Y1, CASP10, UCHL1, PENK, KAZN, ALDH1A1, DAPK1, TMEM45A, STK10, MSRB1, PRR7, TIMM9, LCN2, HACD3, FAM30A,
POLR2I, MIA, RARRES1, TRIM29, PCDH9, DGKZ, ID2, FGG, GABRP, MCOLN1, CYB561, NPTX2, TSPO, SERPINF1, CD300A, MUC4, TSPYL5, CXCL5, SLC39A4, WDTC1, COX7A1, PLTP, CYBA, TPPP3, F12,
IPO13, RAB15, CDC45, CD14, PRR5, RNASE2, CDC20, CAPNS1, ID1, CLPX, CCL5, DNAJC6, TIMM17B, CEACAM6, C5AR1, FGB, PLEKHB1, ICAM2, NTS, ENO2, RBM38, PCSK1N, CSTA, CRIP2, FCN1,
S100A12, CPB1, CLTB, WDR13, FZD6, TMEM231, IFRD1, P4HB, FCER1G, CDKN1B, NKG7, MAP2K2, MDFIC, STUB1, SELENOW, STAT5A, CDK2AP1, CD8A, GLDC, CRLF1, EIF5, SOX10, AKT1, LSP1, ATP5F1D,
ZIC1, SAMHD1, KRT5, FCGR2A, STAB1, RGN, COL6A2, CHPT1, BCL2L1, BSG, IL32, KRT23, APOD, ADI1, APRT, SERPINB3, PEPD, COPS7A, SLC47A1, CXCL14, ATN1, XCL1, TBC1D31, BAMBI, RGCC,
SMARCB1, CTSG, MOXD1, PRTN3, MYB, NELL2, GFUS, RNH1, TECR, PTDSS1, COL1A2, TAC1, SCGB1A1, MMP1, COQ8A, AZU1, TDO2, PLBD1, RB1, KCNMB1, IFITM1, WARS1, MYL1, PELI1, NFASC,
SLC39A14, ARRB2, CHI3L1, ABHD17A, PLCD1, LIG1, ADISSP, ITGBL1, NINL, PYGB, POLR2E, AKT3, MAPKBP1, NR4A1, CDKN2C, PYCR1, RRS1, FPR1, MYBL1, GLS, SERPINI1, MAP1A, MFNG, FGR, H2AC25,
LY6D, GRWD1, SPRR1B, LST1, CCN2, ATF3, CA11, NRGN, LRRC8D, SNAP25, OGDH, GRIA2, FLOT2, MYBL2, MTHFD1, MRPL12, TNFSF13, PTK2, ITGAM, FMO2, OAZ1, ANXA6, TRIB3, DNAAF11, AOC1,
KLHDC3, MT1M, NDUFS7, NUDT3, BATF3, AQP9, NINJ1, EFHC2, PLEKHA1, PLPP2, VARS1, DUSP1, LCP2, IRS2, BIN2, IFI30, TBXA2R, CDC34, GCLM, FCGR3B, PPIB, SERPINB4, FOXG1, MT1X, SREBF1,
TBCB, S100A7, BLTP2, MME, OGFOD3, ICAM3, MT1F, SNRPA, ITPR3, TRIP13, PQBP1, HACL2, CMAHP, SLC2A3, KRT1, AGTR1, MOK, TEAD4, SLC7A7, SPRY2, VSIG4, LRFN4, MZB1, TIMM22, TYMP

Link: https://ncbi.nlm.nih.gov/gene/444
